Organism: Homo sapiens
Source: CM4AI KOLF21J CRISPRi Gene Perturbation Atlas, Harmonizome

Up-regulated genes (269):
ZNF582, SOHLH1, MYH15, RTP1, H4C14, COL19A1, PDRG1, BEST2, ADH6, SLC5A7, HMGA2, NPIPB8, S100A5, S100A2, CRHR1, PDPK1, GRID1, CD79B, RASSF5, MMP20, TFF1, GRIN3A, JAML, XRCC3, THBD,
ACER1, SMIM5, IL5, ZNF524, GOLGA6A, CFAP52, PCDH20, NUPR1, FCGBP, SPTBN5, RASL10A, ESYT3, KLK7, RGS11, LKAAEAR1, TRAF3IP3, NES, UPK2, SEZ6L2, CFAP45, HES3, CD226, SLC27A6, C20orf144, RRH,
PHOX2A, LMNTD1, FZD1, ADCK5, GDA, FAM181B, KRT86, AKR7L, ELAVL4, SERPINA10, AZGP1, NOTCH3, ITGAX, LRRC72, SPINK6, OR11G2, GATA4, ABO, NHLH1, FAM43B, RFLNB, OPRL1, WNT4, SLC2A5, SLC3A2,
SEC24D, EBF3, ERICH6, DEDD, SLC38A3, RGSL1, AKR1D1, DPP7, TRIM72, SLC6A3, GAD1, ZFP3, LYNX1, CCDC154, ANGPTL7, STIM1, TTC36, KLF2, UBE2J1, VWA3A, RAMP1, C8orf74, ULBP1, SLC32A1, NGFR,
KLHL34, CLEC4A, ASPG, CALR3, PYGB, COL9A2, IP6K3, IL1A, EI24, OR4D1, EVPL, SLC9A2, HBZ, VPS39, C10orf67, SULT1A3, CAPN14, ISL1, CNR2, ITIH2, POTEF, CHPF2, DLL1, TMEM17, PI15,
NUMBL, LCMT1, CD274, PSD4, WFDC13, AWAT2, GRXCR2, SBSN, B3GNT9, ASCL2, TBC1D3L, TSPAN8, FDXACB1, PARVG, VNN2, BMX, DDX53, TMSB15B, CCL27, RGPD5, GNG8, MIEF2, ERP27, CBR3, LITAF,
MAL, GPR68, BSCL2, CCDC78, PITX2, IFIH1, GUCY2D, SLITRK1, COL6A5, CATSPER4, AQP4, ESPNL, WNT9B, PNPLA8, LMO2, CD52, NCDN, GJB5, OR4M2, EMX2, MAGEA2, ICAM4, CDR2L, ZCCHC12, GBP3,
AZU1, ALOXE3, SERPINA12, NOTUM, TCF7, MYO1A, FSTL3, PRSS3, ZNF404, PDILT, EPCIP, NUTM2A, RAB36, C1GALT1C1L, PVALEF, WNT16, DYNLRB2, ACKR3, TMPRSS2, NMBR, SQOR, CPED1, FAM120A, DEPP1, ITM2C,
VWA5B1, SPDYC, PRDM9, PRKAG2, FCRL5, RS1, FGR, PNMA8B, OOSP1, NPIPB7, FAM229A, HBS1L, MEIS1, EDAR, SMPD1, MSLN, CYP3A7, ALOX12B, EMP1, HSPA1L, KASH5, NLRP6, LBX2, DFFB, GATA3,
ACTR3C, VCX3B, MUC16, CTXN2, TBC1D10C, SLC18A3, SLC28A2, IRF8, GBP4, LOC124904542, RASAL1, ELF4, ITGB2, ENOPH1, YWHAE, H3C14, CPLX1, PHACTR4, COLGALT2, MLANA, CBLIF, PAX7, H1-0, TRHR, UPB1,
FAM81B, TMEM178B, GRM4, ACKR1, RHCE, ATG9B, IFIT3, CLEC18B, SHLD3, SNAI2, PEAK3, CBX4, OSR2, LSMEM1, MAGI1, ABCA13, MOSPD1, PCDHGB2, LRRC61

Silenced gene: CLCN6
